# THEMIS

Organism: Homo sapiens
Source: Harmonizome dataset LINCS L1000 CMAP CRISPR Knockout Consensus Signatures
Set type: gene perturbation
Association: gene-gene associations by differential expression of gene A following perturbation of gene B
Measurement: gene expression by L1000 assay

thymocyte selection associated. This gene encodes a protein that plays a regulatory role in both positive and negative T-cell selection during late thymocyte development. The protein functions through T-cell antigen receptor signaling, and is necessary for proper lineage commitment and maturation of T-cells. Alternative splicing results in multiple transcript variants. [provided by RefSeq, Sep 2009] (NCBI Entrez Gene Database, 387357)

Increased expression (250):
MAP7, USP7, MMP12, CD2, ENO2, TMEM158, PLA2G2A, CXCL9, NRN1, EPHB2, CHI3L1, SCD, CLCA1, FABP7, SPINK2, EGLN3, PCP4, FGL2, CCNB1, GLUL, DCK, NUSAP1, ADAMDEC1, CCR5, CEACAM5,
RAD23B, DHFR, GSTO1, PTTG1, GLO1, NOX1, DUOX2, GNAO1, CXCL10, FAM162A, CHKB, KCNN4, TOX3, TMEM106C, SH3BGRL, FCGBP, GPR37, SRP9, TFF3, SNX11, HOPX, CA9, FCER1A, CENPX, IL2RB,
NMU, HPF1, TSPAN6, GFAP, HLA-DMB, ACOT13, CXADR, CP, RAB32, COMMD10, HSD17B6, SORD, ACP6, PGAM1, CIAO3, DNAJA3, DPYSL3, LMO3, IGFBP5, ADORA2B, CLEC7A, GPM6A, RCN2, IKBKE, CD99,
IGSF6, FASN, CCR2, LEFTY1, GANAB, SLC37A4, PLOD2, NQO2, CPVL, COPS4, CALD1, NDUFB6, SLC16A1, SELENOF, TMPO, NUCKS1, H2AX, STK38L, UGT2B17, MRPL42, FZD5, HILPDA, ATP5PD, FGFR3, TMEM14B,
SV2A, CD52, HINT1, ITGAE, REG1A, RGS10, SOX9, TIMM22, PCLAF, ADARB1, SKIC8, GJA1, SDHAF3, POLG2, PSMD10, HOXB13, CLDND1, FYB1, KIF20A, CYC1, SPTSSA, TOP2A, GZMK, ECI2, GET1,
REG3A, CLEC10A, GTF2A2, KRT20, ITGB3BP, PTK2, CRLF1, GAP43, PGK1, DEFA6, CEMIP, PIGR, ABCC3, PLEK2, CNTNAP2, SELENOT, BPHL, SREBF1, CPE, CCNA2, CD8A, ASH2L, TBCA, SKP2, NPM3,
ADAM28, FOXF1, WFDC1, ATP10B, ARNT2, SLC27A5, RXRA, TMEM126B, CEACAM7, RANBP1, ACTL6A, GPA33, CD3E, KIF1B, MS4A6A, ASF1A, SCRG1, TMEM14A, LMNB1, LTB, SRSF1, CD48, SAP30, RPA3, BCL11B,
PSRC1, GGH, NDRG1, NUP37, NTS, CRIP2, CBX1, ARPC5, CEACAM6, OIP5, AIF1, MRPL39, CAAP1, ITM2A, SLC1A3, PTPRO, CANX, HIRA, SDC2, COXFA4, SLC1A2, TMPRSS4, VDAC3, CDK1, PAX6,
AMD1, HMGB1, BNIP3, AQP4, HPR, ID2, TGFBI, HPGDS, DDHD2, INSIG1, BCL11A, MAT2B, RACGAP1, RRM2, IL2RG, NAT2, EZH2, CD33, COX7B, FPR3, HNMT, ENO1, RHOA, CDKN3, SELENOP,
MEA1, NCK1, STMN1, S100A8, CD300A, VBP1, TPI1, ZG16, TMSB15A, CASP10, MAD2L1, NELL2, CHI3L2, ATP5PF, REG1B, SPINK4, EEF1E1, SNCAIP, SRP72, RWDD1, PSMA1, CCDC47, GSTT1, IDO1, BIN2

Decreased expression (250):
HSPA1A, IFI27, KRT14, MX1, CXCL8, CXCL1, SERPINB2, CYP4B1, CRYAB, MGLL, PEG10, G0S2, TACSTD2, KRT23, CXCL5, KRT19, SFRP1, TFPI2, CRABP2, ADGRL2, FLRT3, CXCL6, SRPX, ASS1, DEFB1,
DHRS2, CCN2, STK10, SIK1, RRAD, IFIT1, MT1X, RRAGD, PLK2, PPP1R15A, HERC5, ADAMTS1, BST2, KRT15, CHRDL1, TGFBR3, ARHGAP29, LCP1, DUSP5, TSPYL5, JAK1, GPX7, CNOT4, MVP, CDH3,
TNFRSF10B, ISG15, KRT5, IL6, SCUBE2, IER5, BMP2, ATF3, FOSL2, MMP7, AZGP1, GAS1, COL1A1, CRISP3, EGFL6, FABP4, MT1E, FMO1, ECM1, MAMLD1, RAB11FIP1, GPX3, GOLGA8H, PDZK1, KCNJ16,
ACSL1, IFIT3, IL1R1, ADCY9, TNFSF10, POLR2D, PELI1, ARMCX1, KRT7, IL1B, FOSB, BTG2, NR4A2, NT5E, MDK, CXCL2, OXTR, THBD, FMO2, PFKFB3, PARP12, BICC1, DNAJB1, S100A11, CD93,
TRIM22, CRISPLD2, TGFA, HSPB8, PBX3, CFB, TNNC1, AKR1C2, CDKN1A, TNFRSF21, IL1RN, RFTN1, ACAA1, ADIRF, MX2, MGP, AMOTL2, WIPI1, RCAN1, IGFBP6, E2F2, COL16A1, INAVA, ANPEP, EGR1,
GNG11, TAC1, VTCN1, VAMP8, PPIF, IFI6, KAZN, STC2, HOMER1, ALDH1A3, GABRP, IRF7, FAM110B, PTN, MMP1, KLK5, LCN2, LMCD1, KLHL41, SCGB2A2, PDZK1IP1, DPP4, MATN2, EDNRA, EEF1A2,
MT1HL1, ARID4A, TIPARP, MT1G, PROM1, COL15A1, CES1, H2BC12, OSBPL9, SLC43A3, CYBA, ELF5, AOX1, TACC2, PABPC4, LAMC2, UBE2L6, IGF2BP2, TFPI, RRP12, JMJD1C, ZNF423, HMOX1, SPINT1, HSPH1,
ADAMTS5, CKM, MICAL1, LGALS3BP, TNIP1, SMAD3, GALNT14, ELF1, SLC19A2, NEU1, QPRT, MT1H, PMAIP1, AKAP8L, SLPI, LAMA2, PDZD2, KLK11, CLIC5, AQP1, TRIP6, CHST15, ELK3, TCL1A, IGF2BP3,
HERC6, BIN1, OSR2, CARD10, KLK10, PCOLCE2, TNNI2, UCP2, LAMP5, NOTCH2NLA, KCNJ15, TMEM100, ZSCAN18, SGCE, IL1A, PDGFC, SCGB2A1, MT1M, BAG3, RET, VPREB1, LAMP3, GPR137B, RRAGC, NEFH,
PPP1R1A, TBC1D9, SLC18A1, MME, UGCG, ITIH5, TTC39A, MSLN, CLDN5, DLK1, RBM47, MAP4K4, GULP1, PTPN13, COL4A1, TNFAIP3, ZBED2, ATP6V0B, PXDN, ENPEP, CAVIN3, GLOD4, SETBP1, NR4A1, NOLC1

Link: https://ncbi.nlm.nih.gov/gene/387357
